Gene set: CPC019 MCF7 6H-BRD-K70748405-10.0
Species: Homo sapiens
Database: Enrichr library LINCS L1000 Chem Pert
Set type: genes differentially expressed after treatment with a drug or compound
Resource: https://clue.io/

Up-regulated or higher (77):
- ABI2 (abl interactor 2)
- ABR (ABR activator of RhoGEF and GTPase)
- AGO2 (argonaute RISC catalytic component 2)
- ANKRD2 (ankyrin repeat domain 2)
- ANXA2P1 (annexin A2 pseudogene 1)
- ANXA2P2 (annexin A2 pseudogene 2)
- ARHGAP11A (Rho GTPase activating protein 11A)
- ARID1A (AT-rich interaction domain 1A)
- ATP6V0E1 (ATPase H+ transporting V0 subunit e1)
- ATP6V1C1 (ATPase H+ transporting V1 subunit C1)
- AURKA (aurora kinase A)
- BBIP1 (BBSome interacting protein 1)
- BCL6 (BCL6 transcription repressor)
- CACNA1G (calcium voltage-gated channel subunit alpha1 G)
- CAPNS1 (calpain small subunit 1)
- CBLB (Cbl proto-oncogene B)
- CCL2 (C-C motif chemokine ligand 2)
- CDC23 (cell division cycle 23)
- CENPC (centromere protein C)
- CEP76 (centrosomal protein 76)
- CHAC1 (ChaC glutathione specific gamma-glutamylcyclotransferase 1)
- CHD3 (chromodomain helicase DNA binding protein 3)
- CHL1 (cell adhesion molecule L1 like)
- CNDP2 (carnosine dipeptidase 2)
- CNPY3 (canopy FGF signaling regulator 3)
- COX7C (cytochrome c oxidase subunit 7C)
- CPA2 (carboxypeptidase A2)
- CRELD2 (CRELD disulfide isomerase 2)
- CYP4F12 (cytochrome P450 family 4 subfamily F member 12)
- DDB1 (damage specific DNA binding protein 1)
- DDX31 (DEAD-box helicase 31)
- DHX38 (DEAH-box helicase 38)
- DICER1 (dicer 1, ribonuclease III)
- DKFZP434A062 (uncharacterized LOC26102)
- DPM3 (dolichyl-phosphate mannosyltransferase subunit 3, regulatory)
- ELL (elongation factor for RNA polymerase II)
- FEZ2 (fasciculation and elongation protein zeta 2)
- FGF14 (fibroblast growth factor 14)
- FLNA (filamin A)
- FLT1 (fms related receptor tyrosine kinase 1)
- GHRHR (growth hormone releasing hormone receptor)
- GRK6 (G protein-coupled receptor kinase 6)
- HDGFL3 (HDGF like 3)
- HEY1 (hes related family bHLH transcription factor with YRPW motif 1)
- HSPH1 (heat shock protein family H (Hsp110) member 1)
- IFI44L (interferon induced protein 44 like)
- IGHM (immunoglobulin heavy constant mu)
- IL17RC (interleukin 17 receptor C)
- IMPG1 (interphotoreceptor matrix proteoglycan 1)
- ITGA4 (integrin subunit alpha 4)
- KLHL27 (kelch like family member 27)
- KRT12 (keratin 12)
- LIMCH1 (LIM and calponin homology domains 1)
- MELK (maternal embryonic leucine zipper kinase)
- MOG (myelin oligodendrocyte glycoprotein)
- MTCL1 (microtubule crosslinking factor 1)
- NR4A3 (nuclear receptor subfamily 4 group A member 3)
- P2RY13 (purinergic receptor P2Y13)
- PCLAF (PCNA clamp associated factor)
- PRPF4 (pre-mRNA splicing tri-snRNP complex factor PRPF4)
- PTMA (prothymosin alpha)
- PWP1 (PWP1 homolog, endonuclein)
- PYGL (glycogen phosphorylase L)
- RCAN2 (regulator of calcineurin 2)
- RELB (RELB proto-oncogene, NF-kB subunit)
- TAPBPL (TAP binding protein like)
- TCF21 (transcription factor 21)
- TEAD3 (TEA domain transcription factor 3)
- TIMM9 (translocase of inner mitochondrial membrane 9)
- TRPM3 (transient receptor potential cation channel subfamily M member 3)
- UCP3 (uncoupling protein 3)
- UFM1 (ubiquitin fold modifier 1)
- ZNF586 (zinc finger protein 586)
- ZNF821 (zinc finger protein 821)
- ZNF83 (zinc finger protein 83)
- ZXDB (zinc finger X-linked duplicated B)
- ZXDC (ZXD family zinc finger C)

Down-regulated or lower (72):
ADAM18, AK2, ALMS1, ANAPC5, AP3S2, APC2, APOOL, ARFRP1, ARHGAP25, ARHGAP28, ASB4, ASIC2, ATOX1, ATP6V0A2, BAZ2A, BCL2L1, BIRC5, BMP7, BMP8A, C6orf62, CACTIN, CAPRIN2, CASP10, CBFA2T2, CCL17,
CCL18, CDK6, CDKN2A, CENPS, CEP97, CGGBP1, CLN5, CSN1S1, CTAGE11P, CTBP2, CUL9, DHRS2, DIPK2B, DLEC1, DNAJC22, DPT, DPYD, DSCR4, EEF1D, EOLA2, ERAP1, FBLN1, GM2A, GNAI3, GPX2,
HDGFL3, IFNGR1, ILK, ITGA8, NAXD, NPEPL1, NQO2, NR0B1, OLFML2B, PLEKHH3, PSMC6, RAB11FIP2, RAI14, REEP4, RPA1, RREB1, SIRT5, SLC27A3, SPAG1, WIPF2, XPO7, ZSCAN12
